Organism: Homo sapiens
Source: Harmonizome dataset Tahoe Therapeutics Tahoe 100M Perturbation Atlas
Set type: drug perturbation
Association: gene-drug perturbation associations by differential expression of gene following drug perturbation
Measurement: gene expression by RNA-seq

Increased expression (100):
EXT1, GAPDH, NAP1L1, HSPA5, IGFBP3, HSP90AA1, CRIM1, PLOD2, CLTC, SLC2A3, EIF3A, RAD21, TPT1, RPL36, EIF1, VIM, ARID4B, HSP90B1, PLCB1, RPL12, LRRFIP1, DST, PTK2, SPTBN1, KMT2C,
TPI1, LDHA, CANX, PAN3, VMP1, PRRC2C, PDIA3, CDH13, LUC7L3, NDRG1, MAGI3, CALR, PKM, PICALM, POTEF, RPS8, RPL19, MBNL1, CTNNB1, NPM1, VEGFA, RORA, AHNAK, MED13, CSNK1A1,
P4HB, PGK1, PARD3, UBR5, EEF2, GCC2, MCTP1, SND1, MATR3, MAP4, MYOF, TENM3, ZNF292, SEMA3A, FAM13A, PDE10A, RICTOR, ZNF148, DDX56, WSB1, RPLP0, ACTG1, FLNB, PRKG1, MGAT5,
RPS25, RPL35A, PDE4D, FTL, RAB7A, SPAG9, RPS12, SF3B1, P4HA1, HSP90AB1, ZMYND8, AGAP1, RTN4, STC1, RB1CC1, PDLIM5, TAX1BP1, NCOA3, ITCH, RPS24, PRKDC, RPL11, MKLN1, DLG1, SAMD4A

Decreased expression (100):
- ARID2 (AT-rich interaction domain 2)
- RBPJ (recombination signal binding protein for immunoglobulin kappa J region)
- THSD4 (thrombospondin type 1 domain containing 4)
- ITGA6 (integrin subunit alpha 6)
- SLTM (SAFB like transcription modulator)
- ANKRD12 (ankyrin repeat domain 12)
- TMSB10 (thymosin beta 10)
- PTMA (prothymosin alpha)
- ATP11A (ATPase phospholipid transporting 11A)
- LPP (LIM domain containing preferred translocation partner in lipoma)
- PITPNC1 (phosphatidylinositol transfer protein cytoplasmic 1)
- ATP2B1 (ATPase plasma membrane Ca2+ transporting 1)
- KANSL1 (KAT8 regulatory NSL complex subunit 1)
- PRKCA (protein kinase C alpha)
- CXCL8 (C-X-C motif chemokine ligand 8)
- UBAC2 (UBA domain containing 2)
- AKAP12 (A-kinase anchoring protein 12)
- EGFR (epidermal growth factor receptor)
- TTC3 (tetratricopeptide repeat domain 3)
- NHSL1 (NHS like 1)
- PCBP2 (poly(rC) binding protein 2)
- MAP4K4 (mitogen-activated protein kinase kinase kinase kinase 4)
- PDE8A (phosphodiesterase 8A)
- GSE1 (Gse1 coiled-coil protein)
- TANC2 (tetratricopeptide repeat, ankyrin repeat and coiled-coil containing 2)
- HNRNPA2B1 (heterogeneous nuclear ribonucleoprotein A2/B1)
- TAF1D (TATA-box binding protein associated factor, RNA polymerase I subunit D)
- MAN1A2 (mannosidase alpha class 1A member 2)
- RPLP1 (ribosomal protein lateral stalk subunit P1)
- FCHSD2 (FCH and double SH3 domains 2)
- FN1 (fibronectin 1)
- RPS6 (ribosomal protein S6)
- FAF1 (Fas associated factor 1)
- FNDC3B (fibronectin type III domain containing 3B)
- LMO7 (LIM domain 7)
- RPL27A (ribosomal protein L27a)
- SHANK2 (SH3 and multiple ankyrin repeat domains 2)
- CNKSR3 (CNKSR family member 3)
- TRPM7 (transient receptor potential cation channel subfamily M member 7)
- SLC12A2 (solute carrier family 12 member 2)
- SOX4 (SRY-box transcription factor 4)
- RFX7 (regulatory factor X7)
- ADAMTS6 (ADAM metallopeptidase with thrombospondin type 1 motif 6)
- HMGA2 (high mobility group AT-hook 2)
- TXNIP (thioredoxin interacting protein)
- LRBA (LPS responsive beige-like anchor protein)
- HLA-E (major histocompatibility complex, class I, E)
- MYO10 (myosin X)
- CHD1 (chromodomain helicase DNA binding protein 1)
- PPFIBP1 (PPFIB scaffold protein 1)
- OSMR (oncostatin M receptor)
- CCDC91 (coiled-coil domain containing 91)
- RALGAPA2 (Ral GTPase activating protein catalytic subunit alpha 2)
- ANKHD1 (ankyrin repeat and KH domain containing 1)
- RSRC1 (arginine and serine rich coiled-coil 1)
- JMJD1C (jumonji domain containing 1C)
- IGF1R (insulin like growth factor 1 receptor)
- PATJ (PATJ crumbs cell polarity complex component)
- KCNMA1 (potassium calcium-activated channel subfamily M alpha 1)
- GMDS (GDP-mannose 4,6-dehydratase)
- PPP6R3 (protein phosphatase 6 regulatory subunit 3)
- KPNB1 (karyopherin subunit beta 1)
- FOXP1 (forkhead box P1)
- TMEM165 (transmembrane protein 165)
- ARFGEF2 (ARF guanine nucleotide exchange factor 2)
- BRWD3 (bromodomain and WD repeat domain containing 3)
- MMAB (metabolism of cobalamin associated B)
- UBE2E2 (ubiquitin conjugating enzyme E2 E2)
- GSK3B (glycogen synthase kinase 3 beta)
- SVIL (supervillin)
- ANKRD11 (ankyrin repeat domain 11)
- TPR (translocated promoter region, nuclear basket protein)
- ROBO2 (roundabout guidance receptor 2)
- CEMIP (cell migration inducing hyaluronidase 1)
- RPS29 (ribosomal protein S29)
- H3-3B (H3.3 histone B)
- DSCAM (DS cell adhesion molecule)
- FTH1 (ferritin heavy chain 1)
- TBC1D22A (TBC1 domain family member 22A)
- RPL36A (ribosomal protein L36a)
- MED13L (mediator complex subunit 13L)
- RAD51B (RAD51 paralog B)
- CD44 (CD44 molecule (IN blood group))
- CDKAL1 (CDKAL1 threonylcarbamoyladenosine tRNA methylthiotransferase)
- SLC38A1 (solute carrier family 38 member 1)
- GOLGB1 (golgin B1)
- NF1 (neurofibromin 1)
- FMNL2 (formin like 2)
- SEC31A (SEC31 homolog A, COPII component)
- DDX17 (DEAD-box helicase 17)
- RPLP2 (ribosomal protein lateral stalk subunit P2)
- NALF1 (NALCN channel auxiliary factor 1)
- MYCBP2 (MYC binding protein 2)
- MACF1 (microtubule actin crosslinking factor 1)
- MT2A (metallothionein 2A)
- KTN1 (kinectin 1)
- RPS27A (ribosomal protein S27a)
- SMAD3 (SMAD family member 3)
- CD55 (CD55 molecule (Cromer blood group))
- PTPN12 (protein tyrosine phosphatase non-receptor type 12)

Set: AT7519_NCI-H596
AT7519 perturbation in NCI-H596 cell line (Tahoe Therapeutics)
